# AF-06-AY37_0.1uM

Organism: Homo sapiens
Source: Harmonizome dataset NIBR DRUG-seq U2OS MoA Box Gene Expression Profiles
Set type: drug perturbation
Association: gene-drug perturbation associations by differential expression of gene following drug perturbation
Measurement: gene expression by RNA-seq

Dose=0.1uM, 3-(1,2,3,4-Tetrahydro-carbazol-9-yl)-propionic acid (Novartis, 778449)

Increased expression (28):
NONO, DHRS2, ABHD14B, MYL6, TNNT1, HSPB1, EIF5AL1, NT5DC2, APRT, CEBPB, PPDPF, PRRX2, UQCRC1, UBE2C, TNNI3, RPL8, ACTN4, SURF1, LSM7, PPP1CA, ANKK1, EIF3H, DHPS, NOP53, PPP4C,
SF3B6, MAGED2, SNRPB

Decreased expression (29):
- ARMC10 (armadillo repeat containing 10)
- ST6GALNAC6 (ST6 N-acetylgalactosaminide alpha-2,6-sialyltransferase 6)
- ZSWIM7 (zinc finger SWIM-type containing 7)
- PCNT (pericentrin)
- KIAA1191 (KIAA1191)
- TXNL4A (thioredoxin like 4A)
- PIAS2 (protein inhibitor of activated STAT 2)
- ATG12 (autophagy related 12)
- ARHGEF12 (Rho guanine nucleotide exchange factor 12)
- VPS18 (VPS18 core subunit of CORVET and HOPS complexes)
- JPT1 (Jupiter microtubule associated homolog 1)
- PTTG1IP (PTTG1 interacting protein)
- LRIG3 (leucine rich repeats and immunoglobulin like domains 3)
- C4orf46 (chromosome 4 open reading frame 46)
- SLC39A14 (solute carrier family 39 member 14)
- EIF3L (eukaryotic translation initiation factor 3 subunit L)
- RPS6KB1 (ribosomal protein S6 kinase B1)
- USP24 (ubiquitin specific peptidase 24)
- NPM1 (nucleophosmin 1)
- CNIH1 (cornichon family member 1)
- SMCHD1 (structural maintenance of chromosomes flexible hinge domain containing 1)
- RPS23 (ribosomal protein S23)
- TUBA1B (tubulin alpha 1b)
- TCEAL8 (transcription elongation factor A like 8)
- MAK16 (MAK16 homolog)
- CKS2 (CDC28 protein kinase regulatory subunit 2)
- USP30 (ubiquitin specific peptidase 30)
- AMIGO2 (adhesion molecule with Ig like domain 2)
- ACTR3 (actin related protein 3)

Link: https://pubchem.ncbi.nlm.nih.gov/compound/778449
